# CPC006 HCT116 6H-importazole-60.0

Organism: Homo sapiens
Source: Enrichr library LINCS L1000 Chem Pert
Set type: genes differentially expressed after treatment with a drug or compound
Resource: https://clue.io/

Up-regulated or higher (134):
- AASS (aminoadipate-semialdehyde synthase)
- ADAMTS8 (ADAM metallopeptidase with thrombospondin type 1 motif 8)
- ADH5 (alcohol dehydrogenase 5 (class III), chi polypeptide)
- ADRA1A (adrenoceptor alpha 1A)
- AGO2 (argonaute RISC catalytic component 2)
- ALG8 (ALG8 alpha-1,3-glucosyltransferase)
- ANP32A (acidic nuclear phosphoprotein 32 family member A)
- APEH (acylaminoacyl-peptide hydrolase)
- APMAP (adipocyte plasma membrane associated protein)
- APOE (apolipoprotein E)
- APRT (adenine phosphoribosyltransferase)
- AQP1 (aquaporin 1 (Colton blood group))
- ARID5B (AT-rich interaction domain 5B)
- ARPC2 (actin related protein 2/3 complex subunit 2)
- ASB4 (ankyrin repeat and SOCS box containing 4)
- ASRGL1 (asparaginase and isoaspartyl peptidase 1)
- ATG9A (autophagy related 9A)
- ATOSB (atos homolog B)
- ATP2B2 (ATPase plasma membrane Ca2+ transporting 2)
- ATP2B3 (ATPase plasma membrane Ca2+ transporting 3)
- ATXN2L (ataxin 2 like)
- AURKA (aurora kinase A)
- BAZ2A (bromodomain adjacent to zinc finger domain 2A)
- BBS4 (Bardet-Biedl syndrome 4)
- BIN1 (bridging integrator 1)
- BNIP3L (BCL2 interacting protein 3 like)
- BRAP (BRCA1 associated protein)
- C11orf71 (chromosome 11 open reading frame 71)
- C2CD5 (C2 calcium dependent domain containing 5)
- CACNA1G (calcium voltage-gated channel subunit alpha1 G)
- CALM1 (calmodulin 1)
- CAPN10 (calpain 10)
- CBLL1 (Cbl proto-oncogene like 1)
- CCDC91 (coiled-coil domain containing 91)
- CCHCR1 (coiled-coil alpha-helical rod protein 1)
- CCL18 (C-C motif chemokine ligand 18)
- CCL25 (C-C motif chemokine ligand 25)
- CCN2 (cellular communication network factor 2)
- CD4 (CD4 molecule)
- CDC14A (cell division cycle 14A)
- CDC14B (cell division cycle 14B)
- CDC40 (cell division cycle 40)
- CEP72 (centrosomal protein 72)
- CEP76 (centrosomal protein 76)
- CLDN7 (claudin 7)
- CLEC4A (C-type lectin domain family 4 member A)
- CLN8 (CLN8 transmembrane ER and ERGIC protein)
- COLGALT2 (collagen beta(1-O)galactosyltransferase 2)
- CREB3L1 (cAMP responsive element binding protein 3 like 1)
- CRELD2 (CRELD disulfide isomerase 2)
- CROCC (ciliary rootlet coiled-coil, rootletin)
- CRYGB (crystallin gamma B)
- CTRB2 (chymotrypsinogen B2)
- CYP2W1 (cytochrome P450 family 2 subfamily W member 1)
- DDIT4 (DNA damage inducible transcript 4)
- DDX31 (DEAD-box helicase 31)
- DNAI2 (dynein axonemal intermediate chain 2)
- DNAJC6 (DnaJ heat shock protein family (Hsp40) member C6)
- DPM2 (dolichyl-phosphate mannosyltransferase subunit 2, regulatory)
- DPYSL4 (dihydropyrimidinase like 4)
- ENPP1 (ectonucleotide pyrophosphatase/phosphodiesterase 1)
- EPS8 (EGFR pathway substrate 8, signaling adaptor)
- ESR1 (estrogen receptor 1)
- ETF1 (eukaryotic translation termination factor 1)
- FAM234B (family with sequence similarity 234 member B)
- FN1 (fibronectin 1)
- FOXG1 (forkhead box G1)
- GAPDH (glyceraldehyde-3-phosphate dehydrogenase)
- GDI2 (GDP dissociation inhibitor 2)
- GPC4 (glypican 4)
- GPD2 (glycerol-3-phosphate dehydrogenase 2)
- HCG26 (HLA complex group 26)
- HEBP1 (heme binding protein 1)
- HEMK1 (HemK methyltransferase 1, mitochondrial release factors N(5)-glutamine)
- HLA-DRA (major histocompatibility complex, class II, DR alpha)
- HLF (HLF transcription factor, PAR bZIP family member)
- HLTF (helicase like transcription factor)
- HOXA10 (homeobox A10)
- HSD17B11 (hydroxysteroid 17-beta dehydrogenase 11)
- IFNA2 (interferon alpha 2)
- IL16 (interleukin 16)
- IL6ST (interleukin 6 cytokine family signal transducer)
- INHBE (inhibin subunit beta E)
- KCNJ12 (potassium inwardly rectifying channel subfamily J member 12)
- KHSRP (KH-type splicing regulatory protein)
- KIF5C (kinesin family member 5C)
- KLF3-AS1 (KLF3 antisense RNA 1)
- LAMP2 (lysosome associated membrane protein 2)
- LPCAT4 (lysophosphatidylcholine acyltransferase 4)
- LSM14A (LSM14A mRNA processing body assembly factor)
- LY75 (lymphocyte antigen 75)
- MNAT1 (MNAT1 component of CDK activating kinase)
- NPBWR2 (neuropeptides B and W receptor 2)
- NPRL3 (NPR3 like, GATOR1 complex subunit)
- NR0B1 (nuclear receptor subfamily 0 group B member 1)
- NR0B2 (nuclear receptor subfamily 0 group B member 2)
- NR2F6 (nuclear receptor subfamily 2 group F member 6)
- NRSN2 (neurensin 2)
- NRTN (neurturin)
- NTRK2 (neurotrophic receptor tyrosine kinase 2)
- NUBP2 (NUBP iron-sulfur cluster assembly factor 2, cytosolic)
- OAZ2 (ornithine decarboxylase antizyme 2)
- OPLAH (5-oxoprolinase, ATP-hydrolysing)
- PAX4 (paired box 4)
- PLCE1 (phospholipase C epsilon 1)
- PMP22 (peripheral myelin protein 22)
- PNLIPRP2 (pancreatic lipase related protein 2 (gene/pseudogene))
- POLE2 (DNA polymerase epsilon 2, accessory subunit)
- PPFIBP2 (PPFIB scaffold protein 2)
- PREPL (prolyl endopeptidase like)
- PTGDR (prostaglandin D2 receptor)
- RARB (retinoic acid receptor beta)
- RASGRF1 (Ras protein specific guanine nucleotide releasing factor 1)
- RRN3 (RNA polymerase I transcription factor RRN3)
- RTCB (RNA 2',3'-cyclic phosphate and 5'-OH ligase)
- SHTN1 (shootin 1)
- SLC27A3 (solute carrier family 27 member 3)
- SNCA (synuclein alpha)
- SOS2 (SOS Ras/Rho guanine nucleotide exchange factor 2)
- TALDO1 (transaldolase 1)
- TANC2 (tetratricopeptide repeat, ankyrin repeat and coiled-coil containing 2)
- TCF12 (transcription factor 12)
- TJP3 (tight junction protein 3)
- TMEM132A (transmembrane protein 132A)
- TMEM97 (transmembrane protein 97)
- TMX1 (thioredoxin related transmembrane protein 1)
- UBE2C (ubiquitin conjugating enzyme E2 C)
- UBQLN2 (ubiquilin 2)
- ZNF148 (zinc finger protein 148)
- ZNF329 (zinc finger protein 329)
- ZNF407 (zinc finger protein 407)
- ZWINT (ZW10 interacting kinetochore protein)
- ZXDB (zinc finger X-linked duplicated B)
- ZXDC (ZXD family zinc finger C)

Down-regulated or lower (90):
- RAC2 (Rac family small GTPase 2)
- GPRASP3 (G protein-coupled receptor associated sorting protein family member 3)
- BTN3A3 (butyrophilin subfamily 3 member A3)
- CAPN9 (calpain 9)
- TJAP1 (tight junction associated protein 1)
- ZNF10 (zinc finger protein 10)
- ABCC8 (ATP binding cassette subfamily C member 8)
- AGPAT5 (1-acylglycerol-3-phosphate O-acyltransferase 5)
- EML3 (EMAP like 3)
- FCER2 (Fc epsilon receptor II)
- AFF1 (ALF transcription elongation factor 1)
- RASGRP2 (RAS guanyl releasing protein 2)
- APOBEC3C (apolipoprotein B mRNA editing enzyme catalytic subunit 3C)
- CTTN (cortactin)
- SUPT20H (SPT20 homolog, SAGA complex component)
- ACSL5 (acyl-CoA synthetase long chain family member 5)
- POU5F1P4 (POU class 5 homeobox 1 pseudogene 4)
- FEZ2 (fasciculation and elongation protein zeta 2)
- CD68 (CD68 molecule)
- AMOT (angiomotin)
- GINS2 (GINS complex subunit 2)
- CLOCK (clock circadian regulator)
- NPAS1 (neuronal PAS domain protein 1)
- GAP43 (growth associated protein 43)
- AAK1 (AP2 associated kinase 1)
- ABCC6 (ATP binding cassette subfamily C member 6)
- ANKRD12 (ankyrin repeat domain 12)
- PDHX (pyruvate dehydrogenase complex component X)
- GATA2 (GATA binding protein 2)
- CTLA4 (cytotoxic T-lymphocyte associated protein 4)
- EDEM1 (ER degradation enhancing alpha-mannosidase like protein 1)
- HES1 (hes family bHLH transcription factor 1)
- ASB9 (ankyrin repeat and SOCS box containing 9)
- CTSK (cathepsin K)
- CALY (calcyon neuron specific vesicular protein)
- ATP2B4 (ATPase plasma membrane Ca2+ transporting 4)
- NRG1 (neuregulin 1)
- FGA (fibrinogen alpha chain)
- ATP2A3 (ATPase sarcoplasmic/endoplasmic reticulum Ca2+ transporting 3)
- DKFZP434A062 (uncharacterized LOC26102)
- APAF1 (apoptotic peptidase activating factor 1)
- EGR1 (early growth response 1)
- HK2 (hexokinase 2)
- G6PC2 (glucose-6-phosphatase catalytic subunit 2)
- ALOX5 (arachidonate 5-lipoxygenase)
- YKT6 (YKT6 vesicular SNARE protein)
- ADK (adenosine kinase)
- GABRR2 (gamma-aminobutyric acid type A receptor subunit rho2)
- ATP6V1D (ATPase H+ transporting V1 subunit D)
- ADRB3 (adrenoceptor beta 3)
- GRIN1 (glutamate ionotropic receptor NMDA type subunit 1)
- AADAC (arylacetamide deacetylase)
- DEFB1 (defensin beta 1)
- HNRNPF (heterogeneous nuclear ribonucleoprotein F)
- GSTZ1 (glutathione S-transferase zeta 1)
- CENPC (centromere protein C)
- CTSG (cathepsin G)
- APC (APC regulator of Wnt signaling pathway)
- CEP135 (centrosomal protein 135)
- ADSL (adenylosuccinate lyase)
- TLR5 (toll like receptor 5)
- NUP62 (nucleoporin 62)
- ITGB4 (integrin subunit beta 4)
- EVA1B (eva-1 homolog B)
- PKLR (pyruvate kinase L/R)
- CAPRIN1 (cell cycle associated protein 1)
- NPRL2 (NPR2 like, GATOR1 complex subunit)
- LARP1 (La ribonucleoprotein 1, translational regulator)
- DGCR5 (DiGeorge syndrome critical region gene 5)
- SNX11 (sorting nexin 11)
- DTX2 (deltex E3 ubiquitin ligase 2)
- RUVBL1 (RuvB like AAA ATPase 1)
- RAP2A (RAP2A, member of RAS oncogene family)
- EHBP1 (EH domain binding protein 1)
- GNA11 (G protein subunit alpha 11)
- BABAM2 (BRISC and BRCA1 A complex member 2)
- APOA1 (apolipoprotein A1)
- ABCB8 (ATP binding cassette subfamily B member 8)
- COG7 (component of oligomeric golgi complex 7)
- AMPD2 (adenosine monophosphate deaminase 2)
- HSPB1 (heat shock protein family B (small) member 1)
- FLJ20712 (uncharacterized FLJ20712)
- CALM1 (calmodulin 1)
- DCTN5 (dynactin subunit 5)
- GJB5 (gap junction protein beta 5)
- ANK1 (ankyrin 1)
- KAT6A (lysine acetyltransferase 6A)
- ARFIP2 (ARF interacting protein 2)
- ARID3B (AT-rich interaction domain 3B)
- ABR (ABR activator of RhoGEF and GTPase)
